Organism: Homo sapiens
Source: Harmonizome dataset Tahoe Therapeutics Tahoe 100M Perturbation Atlas
Set type: drug perturbation
Association: gene-drug perturbation associations by differential expression of gene following drug perturbation
Measurement: gene expression by RNA-seq

Increased expression (100):
- VIM (vimentin)
- HSP90AA1 (heat shock protein 90 alpha family class A member 1)
- HSP90B1 (heat shock protein 90 beta family member 1)
- CADM2 (cell adhesion molecule 2)
- DST (dystonin)
- STAT1 (signal transducer and activator of transcription 1)
- GBE1 (1,4-alpha-glucan branching enzyme 1)
- IMMP2L (inner mitochondrial membrane peptidase subunit 2)
- PRELID2 (PRELI domain containing 2)
- RAD51B (RAD51 paralog B)
- SDCCAG8 (SHH signaling and ciliogenesis regulator SDCCAG8)
- EIF2AK2 (eukaryotic translation initiation factor 2 alpha kinase 2)
- GCLM (glutamate-cysteine ligase modifier subunit)
- HSPD1 (heat shock protein family D (Hsp60) member 1)
- IFIT3 (interferon induced protein with tetratricopeptide repeats 3)
- SETX (senataxin)
- PDIA3 (protein disulfide isomerase family A member 3)
- DPYD (dihydropyrimidine dehydrogenase)
- CANX (calnexin)
- SLCO1B3 (solute carrier organic anion transporter family member 1B3)
- IFI6 (interferon alpha inducible protein 6)
- ENO1 (enolase 1)
- BICD1 (BICD cargo adaptor 1)
- EMP1 (epithelial membrane protein 1)
- BZW1 (basic leucine zipper and W2 domains 1)
- SP100 (SP100 nuclear body protein)
- CFAP299 (cilia and flagella associated protein 299)
- BIRC3 (baculoviral IAP repeat containing 3)
- DPYSL2 (dihydropyrimidinase like 2)
- EXOC4 (exocyst complex component 4)
- COL6A3 (collagen type VI alpha 3 chain)
- HNRNPA2B1 (heterogeneous nuclear ribonucleoprotein A2/B1)
- CUBN (cubilin)
- SMURF2 (SMAD specific E3 ubiquitin protein ligase 2)
- BNIP3L (BCL2 interacting protein 3 like)
- PLSCR1 (phospholipid scramblase 1)
- CD44 (CD44 molecule (IN blood group))
- ITGB3BP (integrin subunit beta 3 binding protein)
- TTC3 (tetratricopeptide repeat domain 3)
- RIGI (RNA sensor RIG-I)
- MB21D2 (Mab-21 domain containing 2)
- PMP22 (peripheral myelin protein 22)
- WWOX (WW domain containing oxidoreductase)
- ZC3HAV1 (zinc finger CCCH-type containing, antiviral 1)
- ZBTB38 (zinc finger and BTB domain containing 38)
- ZSWIM6 (zinc finger SWIM-type containing 6)
- SAMD4A (sterile alpha motif domain containing 4A)
- SMYD3 (SET and MYND domain containing 3)
- CALR (calreticulin)
- FERMT1 (FERM domain containing kindlin 1)
- PSD3 (pleckstrin and Sec7 domain containing 3)
- BPTF (bromodomain PHD finger transcription factor)
- DNAJC5 (DnaJ heat shock protein family (Hsp40) member C5)
- NCEH1 (neutral cholesterol ester hydrolase 1)
- HLA-B (major histocompatibility complex, class I, B)
- HM13 (histocompatibility minor 13)
- CEP128 (centrosomal protein 128)
- ZDHHC14 (zDHHC palmitoyltransferase 14)
- MACF1 (microtubule actin crosslinking factor 1)
- PHLDB2 (pleckstrin homology like domain family B member 2)
- DDAH1 (dimethylarginine dimethylaminohydrolase 1)
- NPAS2 (neuronal PAS domain protein 2)
- SMC4 (structural maintenance of chromosomes 4)
- TGM2 (transglutaminase 2)
- ASAP2 (ArfGAP with SH3 domain, ankyrin repeat and PH domain 2)
- PARP14 (poly(ADP-ribose) polymerase family member 14)
- PDE10A (phosphodiesterase 10A)
- PNPT1 (polyribonucleotide nucleotidyltransferase 1)
- ATM (ATM serine/threonine kinase)
- CRIM1 (cysteine rich transmembrane BMP regulator 1)
- VCL (vinculin)
- CCDC190 (coiled-coil domain containing 190)
- APOLD1 (apolipoprotein L domain containing 1)
- RAPH1 (Ras association (RalGDS/AF-6) and pleckstrin homology domains 1)
- DIAPH3 (diaphanous related formin 3)
- SVIL (supervillin)
- MYBL1 (MYB proto-oncogene like 1)
- CFLAR (CASP8 and FADD like apoptosis regulator)
- WDR27 (WD repeat domain 27)
- GOLGB1 (golgin B1)
- UACA (uveal autoantigen with coiled-coil domains and ankyrin repeats)
- RGS4 (regulator of G protein signaling 4)
- CACNG8 (calcium voltage-gated channel auxiliary subunit gamma 8)
- PMEPA1 (prostate transmembrane protein, androgen induced 1)
- RRM2 (ribonucleotide reductase regulatory subunit M2)
- KPNB1 (karyopherin subunit beta 1)
- CCDC18 (coiled-coil domain containing 18)
- DOCK1 (dedicator of cytokinesis 1)
- PRKCE (protein kinase C epsilon)
- OAS3 (2'-5'-oligoadenylate synthetase 3)
- HELLS (helicase, lymphoid specific)
- SLCO1B3-SLCO1B7 (SLCO1B3-SLCO1B7 readthrough)
- PDIA4 (protein disulfide isomerase family A member 4)
- PARP9 (poly(ADP-ribose) polymerase family member 9)
- INTS6 (integrator complex subunit 6)
- EIF4G1 (eukaryotic translation initiation factor 4 gamma 1)
- HERC6 (HECT and RLD domain containing E3 ubiquitin protein ligase family member 6)
- GCNT2 (glucosaminyl (N-acetyl) transferase 2 (I blood group))
- RSPH3 (radial spoke head 3)
- KRT18 (keratin 18)

Decreased expression (100):
GAPDH, TMSB10, GPRC5A, MT2A, SEMA3A, RAI1, ERO1A, APP, TMSB4X, KMT2E, MT1X, SRGAP1, RPL23, TM4SF1, FTL, FMNL2, RASSF8, RPL35A, ARHGAP5, PTMA, CAPRIN2, EZR, ERRFI1, GARS1, TXNIP,
WSB1, ZFP36L1, RAB27B, AHNAK, PRRC2C, SCD, GSK3B, TXNRD1, RPL12, PTK2, SRPK2, ZNF292, KLF6, BIRC6, NAMPT, PPP2R2A, NPEPPS, RAB7A, RPS19, SERPINE1, PIK3C2A, IL1RAPL1, SPAG9, PUM2, CELF1,
NCOR1, KMT2C, SBF2, RLF, RBM39, USP36, ZMYND8, KDM3A, EHBP1, EREG, RPL26, TPT1, YWHAZ, TOP1, AMBRA1, MARK3, TANC2, PGK1, SLC38A2, POTEF, CCNL1, IGF2BP2, SMURF1, PTPRF, RPS24,
WDR45B, RPS23, ANXA1, EEF2, MATR3, STRN3, TRA2A, TSC22D2, RNF145, EIF4A1, POLR2A, ESYT2, MLLT10, ADAM17, RTN4, YBX3, PABPC1, ZFAND3, BRWD1, OGA, PTPRJ, SMG1, RPS21, RB1CC1, ACTG1

Set: Vinblastine (sulfate)_MIA PaCa-2
Vinblastine (sulfate) perturbation in MIA PaCa-2 cell line (Tahoe Therapeutics)
